Gene set: Vemurafenib_NCI-H596
Species: Homo sapiens
Database: Harmonizome dataset Tahoe Therapeutics Tahoe 100M Perturbation Atlas
Description: Vemurafenib perturbation in NCI-H596 cell line (Tahoe Therapeutics)
Set type: drug perturbation
Association: gene-drug perturbation associations by differential expression of gene following drug perturbation
Measurement: gene expression by RNA-seq

Increased expression (100):
- EGFR (epidermal growth factor receptor)
- EXT1 (exostosin glycosyltransferase 1)
- IGF2 (insulin like growth factor 2)
- VOPP1 (VOPP1 WW domain binding protein)
- SMURF1 (SMAD specific E3 ubiquitin protein ligase 1)
- SAMD4A (sterile alpha motif domain containing 4A)
- PLCB1 (phospholipase C beta 1)
- ASPH (aspartate beta-hydroxylase)
- PNISR (PNN interacting serine and arginine rich protein)
- SVIL (supervillin)
- FNDC3B (fibronectin type III domain containing 3B)
- TBC1D22A (TBC1 domain family member 22A)
- ATP1B1 (ATPase Na+/K+ transporting subunit beta 1)
- RNF213 (ring finger protein 213)
- P4HA1 (prolyl 4-hydroxylase subunit alpha 1)
- RPL37 (ribosomal protein L37)
- ESYT2 (extended synaptotagmin 2)
- EZR (ezrin)
- PABPC1 (poly(A) binding protein cytoplasmic 1)
- PCSK5 (proprotein convertase subtilisin/kexin type 5)
- FTL (ferritin light chain)
- IFIT2 (interferon induced protein with tetratricopeptide repeats 2)
- LMO7 (LIM domain 7)
- RPS19 (ribosomal protein S19)
- INTS6 (integrator complex subunit 6)
- KLF6 (KLF transcription factor 6)
- ANKRD17 (ankyrin repeat domain 17)
- LPP (LIM domain containing preferred translocation partner in lipoma)
- EEF2 (eukaryotic translation elongation factor 2)
- HDLBP (high density lipoprotein binding protein)
- AKAP12 (A-kinase anchoring protein 12)
- RPLP2 (ribosomal protein lateral stalk subunit P2)
- FAT1 (FAT atypical cadherin 1)
- JUN (Jun proto-oncogene, AP-1 transcription factor subunit)
- PTPRK (protein tyrosine phosphatase receptor type K)
- ANKRD11 (ankyrin repeat domain 11)
- SPTBN1 (spectrin beta, non-erythrocytic 1)
- ENO1 (enolase 1)
- IGFBP3 (insulin like growth factor binding protein 3)
- RPS6 (ribosomal protein S6)
- BACE2 (beta-secretase 2)
- RPL35A (ribosomal protein L35a)
- RABGEF1 (RAB guanine nucleotide exchange factor 1)
- SQSTM1 (sequestosome 1)
- TMSB10 (thymosin beta 10)
- SMAD3 (SMAD family member 3)
- PRRC2C (proline rich coiled-coil 2C)
- RACK1 (receptor for activated C kinase 1)
- RPL34 (ribosomal protein L34)
- RPLP0 (ribosomal protein lateral stalk subunit P0)
- TAOK1 (TAO kinase 1)
- HERC4 (HECT and RLD domain containing E3 ubiquitin protein ligase 4)
- MYO1E (myosin IE)
- BPTF (bromodomain PHD finger transcription factor)
- EPS8 (EGFR pathway substrate 8, signaling adaptor)
- MACF1 (microtubule actin crosslinking factor 1)
- AKAP9 (A-kinase anchoring protein 9)
- RPL11 (ribosomal protein L11)
- RPL37A (ribosomal protein L37a)
- VPS13B (vacuolar protein sorting 13 homolog B)
- MED13L (mediator complex subunit 13L)
- LRP1B (LDL receptor related protein 1B)
- POTEF (POTE ankyrin domain family member F)
- GOLGA4 (golgin A4)
- TPT1 (tumor protein, translationally-controlled 1)
- B2M (beta-2-microglobulin)
- SMYD3 (SET and MYND domain containing 3)
- RERE (arginine-glutamic acid dipeptide repeats)
- EFNA5 (ephrin A5)
- ATXN1 (ataxin 1)
- CTBP2 (C-terminal binding protein 2)
- PPP3CA (protein phosphatase 3 catalytic subunit alpha)
- CTNND1 (catenin delta 1)
- NPEPPS (aminopeptidase puromycin sensitive)
- ANKRD12 (ankyrin repeat domain 12)
- HOOK2 (hook microtubule tethering protein 2)
- DLG1 (discs large MAGUK scaffold protein 1)
- RPLP1 (ribosomal protein lateral stalk subunit P1)
- EIF2AK2 (eukaryotic translation initiation factor 2 alpha kinase 2)
- MED13 (mediator complex subunit 13)
- GPRC5A (G protein-coupled receptor class C group 5 member A)
- HSP90AA1 (heat shock protein 90 alpha family class A member 1)
- NDRG1 (N-myc downstream regulated 1)
- ZCCHC7 (zinc finger CCHC-type containing 7)
- ACTG1 (actin gamma 1)
- OGA (O-GlcNAcase)
- MAML3 (mastermind like transcriptional coactivator 3)
- AKAP13 (A-kinase anchoring protein 13)
- PARD3 (par-3 family cell polarity regulator)
- ZBTB20 (zinc finger and BTB domain containing 20)
- GLS2 (glutaminase 2)
- SETD5 (SET domain containing 5)
- RPL12 (ribosomal protein L12)
- GCLC (glutamate-cysteine ligase catalytic subunit)
- HNRNPH1 (heterogeneous nuclear ribonucleoprotein H1)
- RPL31 (ribosomal protein L31)
- TJP1 (tight junction protein 1)
- DST (dystonin)
- EIF1 (eukaryotic translation initiation factor 1)
- UBR5 (ubiquitin protein ligase E3 component n-recognin 5)

Decreased expression (100):
GAPDH, PTMA, HSPA5, HSP90AB1, NKD1, CD55, ERO1A, LAMA4, NUP58, PKM, RLF, HNRNPA2B1, FN1, VIM, RB1CC1, PIBF1, CLTC, SLC2A3, RSF1, PITPNC1, JARID2, PGK1, LMAN1, CNOT4, RAB7A,
KDM6A, SEC31A, NAMPT, CALM1, CXCL8, PHLDA1, SMC5, ELL2, RPL23, MYH9, KDM3A, FAM13A, ARID2, PDE4D, PTK2, ITGB1, RTN4, ARHGEF12, FNDC3A, GFPT1, PRELID2, AGAP1, UBC, P4HB, DCBLD2,
PDE8A, ADAM9, CCNI, MMAB, AFF4, TMTC2, SEMA3A, ACTN4, ROCK1, KTN1, GPHN, CALU, HSP90B1, SLTM, RNASE1, PDLIM5, FNIP1, HUWE1, RBPJ, ANXA2, GARS1, SRPK2, POLR2A, RPL15, ARID1B,
GSK3B, NIPBL, SBF2, GOLGB1, HNRNPC, ZNF292, SRRM2, ROBO1, IMMP2L, ASH1L, GBE1, LDHA, RPS27A, ZSWIM6, SPAG9, RBM39, JAK1, FMN1, TXNRD1, MYO6, KMT2C, SLC38A1, BHLHE40, ELOF1, DSCAM
